schizophrenia DOID-5419 human GSE25673 sample 891
Homo sapiens, Enrichr library Disease Perturbations from GEO

Study: GSE25673
Set type: genes differentially expressed in disease samples or models against controls
Resource: http://www.ncbi.nlm.nih.gov/geo/

Up-regulated or higher (326):
ACSL4, PLEKHG4B, FGF14, CPS1, MIR431, DKK2, NAP1L2, TOX, ZNF300, ELOVL4, PDE3B, VGLL3, L1CAM, GTF2A1L, SCUBE2, PCDHB5, IL13RA2, NIPAL2, GNAI1, B3GALT2, TES, ZNF558, THSD7A, AKAP14, GPX3,
RUNX1T1, SLC1A1, PLXNC1, ENPP2, ZMAT4, UNC5C, ZNF536, FGD6, NET1, RNF175, TPH2, ALPK2, DIRAS3, TSPAN2, RGS5, AKAP12, CALHM5, SV2C, CDKL2, CFAP70, ACOT9, HPD, GFPT2, DNM3, WIF1,
PIEZO2, CACNA2D3, WNK1, ITGB3, PDE1A, CHMP1B, SHTN1, DIO3, CALB1, DSC2, FAR2P1, STMN4, FGFBP2, DLK1, IFITM1, CYFIP2, SEMA3C, EFNA5, MAMDC2, ZIC4, CFH, PEG10, CLMP, PKIB, GTF2H2B,
FSTL5, IRS1, MIR99AHG, RCAN2, NSG2, FAT4, CNTN3, PDE7B, GPR37, MAL2, DSG2, HS3ST3B1, OGN, SPOCK2, LRRC55, EBF1, BCKDHB, IFITM2, PLOD2, LEF1, A2M, SBNO1, DSC3, ZNF506, SNCA,
ARHGAP28, PCDHB17P, DCC, PCDHB3, ANK3, RUNDC3B, GCNT4, SERTM1, SNAP91, LOC389834, DAB2, ZIC1, GREB1, ALDH1L2, EFEMP1, PDZRN3, KHDRBS2, FBN1, EDIL3, SPAG6, MINAR1, SLC41A2, SVOP, ATP8A1, PPP1R17,
TRPC4, ZNF737, NRP2, LRRC49, FIP1L1, ZFHX4, ELMOD1, ECEL1, PDGFRL, RELN, KITLG, SERPINI1, CRABP2, CUBN, GPRIN3, SHOX2, AKR1C2, NEFL, DUSP1, HOXA9, PCGF5, GLRA2, SEMA3D, MYT1L, SLFN5,
PLXNA2, ACSS3, NPR3, TLE1, GABRQ, TSPAN13, ME1, CA14, RASSF3, NEFM, RBP4, SEPTIN6, POTEB2, POTEF, PCDHB4, ASS1, CP, PDK4, BRINP3, MTMR7, NPY5R, MALT1, SCN2A, ERC1, POTEC,
GPR85, PTGR1, TMEM51-AS1, PIP5K1B, TMEM196, PGM2L1, ALG10, EPAS1, STXBP5, CTSC, GNAL, DNAJC12, RNF152, SLIT2, PLCB4, NT5E, FZD6, DCN, FRAS1, FIGN, SLN, NOL4, AKAP9, BSCL2, DDX60L,
CD36, CKMT1A, DUSP4, TMEFF1, NRG1, PCSK1, SAT1, DSE, SCN9A, FST, ZCCHC12, SEZ6L2, ZIC3, LPAR1, DPYD, CLVS1, LGR5, PLCZ1, PDLIM1, PDE1C, STOML3, ARHGAP29, STMN2, NNMT, AK5,
ISYNA1, TSHZ2, TENT5A, LRRTM4, HOPX, NSG1, LRRC7, MID2, PLS3, POTEE, SLC7A8, SLC6A15, CACNG5, IFITM3, DCT, ZFHX3, ADGRL2, SYT4, ADAMTS18, RBM24, MCF2L2, RAPGEF5, PTN, RHOBTB3, GNG2,
PAX3, PRSS12, HOXA5, MLIP, HECW1, KCNIP4, GLRA1, TGFBI, CYP26A1, PCDHB6, ABCA8, CLDN1, NAALAD2, CHD5, DACH1, TXNIP, RIMS2, MME, SINHCAF, CDON, DOCK11, GLI3, CPEB3, PCLO, GABRG2,
BZW2, H1-0, CNPY1, POTEH, PLPPR1, KLHL1, INA, ATP8A2, MIR31HG, CFI, VWC2L, SOSTDC1, CACNA2D1, COL12A1, DKK1, GNG3, ZYG11A, NIBAN1, ATCAY, MMRN1, LRFN5, MTREX, OCLN, ZNF204P, VEGFC,
C2orf80, ABTB3, POTEG, FOXP2, STXBP1, ARRB1, ZNF439, SDK2, TNFRSF11B, LGI1, RERGL, PCDHB2, MGAT4C, LOC100130876, SYT13, B3GALT1, PATJ, NALCN, MATN2, ID3, PDE4D, MAB21L2, MGC24103, ST6GALNAC3, ADAMTS9,
EBF3

Down-regulated or lower (274):
ABCC3, ACTN2, ADAMTS15, ADAMTS6, ADCY1, ADCY8, ADCYAP1R1, ADGRB2, ADGRG1, AK4, ALDH1L1, ALDOC, AMIGO2, ANOS1, APOL4, AQP4, AQP4-AS1, AQP7, ARAP2, ARHGAP19-SLIT1, ARHGEF26, ARHGEF3, ARHGEF4, ARHGEF6, ASCL1,
ATP13A4, ATP1B2, AZIN2, B4GALT5, BBOX1, BCAN, C1QL4, C3orf70, C8orf34, CA2, CADM2, CAMK2N1, CATSPERB, CAV1, CAV2, CCDC144CP, CCNE2, CD34, CD99, CDH1, CDH13, CDH20, CHODL, CHST15, CHST9,
CKB, COMT, CPNE5, CRB1, CRYAB, CSMD1, CSMD2, CSPG5, CST3, CXCL12, CYYR1, DBI, DBX2, DCLK2, DDAH1, DDIT4L, DIPK1C, DNAH9, DPF3, DPP6, DPPA4, DTNA, EDNRB, EEPD1, EGFR,
ELMO1, ELN, ELOVL2, ENTREP1, EPHA5, ESCO2, ETV1, F3, FAM111B, FAM135B, FAM13C, FAM181B, FUT9, FXYD6, GABBR2, GALNT13, GFAP, GFRA1, GM2A, GPC5, GPR158, GPSM2, GRID2, GRIK1, GRIK2,
GRIK4, GSTT1, GUCY1A2, GYG2, H1-2, H2AC12, H2AC7, H3C12, H3C7, H3C8, HES6, HEY1, HEY2, HP, HYCC1, IGSF11, IGSF9B, INKA2, INSYN1, ITGA3, ITGA6, ITGA7, ITM2C, ITPKB, ITPR2,
KAT2B, KCND2, KCND3, KCNH7, KCNIP1, KCNJ10, KCNJ16, KCNJ6, KCNN3, KLHDC8A, LAMA5, LHFPL3, LOC100134868, LOC441259, LOC644172, LRAT, LRIG3, LRP1B, LRRCC1, LRRN1, LYPD6, MAN1C1, MAPK4, MARCHF3, MFAP3L,
MFHAS1, MFSD2A, MGST1, MIR570HG, MIR9-1, MIR9-1HG, MLC1, MMD2, MPC1, MT1F, MYORG, NDRG2, NEXN, NLGN3, NLRP2, NOG, NPTX2, NT5DC3, NUPR1, NXPH1, OVOS2P, PARM1, PCDH10, PEA15, PENK,
PFKFB3, PGM5, PGM5P2, PHGDH, PIPOX, PIR, PLEKHB1, PLSCR1, PMP2, POLR2J3, POLR2J4, PRCP, PRDM8, PRKCA, PRKCB, PRPH, PTCHD1, PTPRZ1, RAB31, RASA4, RASA4CP, RASGRP1, RASL10A, RASSF2, RGMA,
RHOB, RNA18S5, RNU2-1, RNU5D-1, SCARA3, SCD5, SCN1A, SCN4B, SDC3, SH3GL2, SHISA6, SHISA9, SLC17A8, SLC22A3, SLC34A2, SLC38A3, SLC39A12, SLC39A8, SLC44A3, SLC44A5, SLC47A2, SLC4A4, SLC6A11, SLC6A9, SLC9A9,
SMOC1, SNCAIP, SNORA22, SNORA41, SNORA49, SNTG1, SNX10, SORD, SPARCL1, SPECC1, SPOCK1, SPON1, SPP1, SRI, SRPX, ST6GAL2, STAC, STK17A, STK32A, SULF1, SUSD4, SYNM, TACR1, TC2N, TCEA3,
TENM1, TGFB2, TIMP3, TIMP4, TMEM132A, TMEM132E, TMEM54, TNC, TNS1, TPST1, TRIM68, TSPAN12, TSPAN7, TTYH1, TTYH2, TXLNB, TYRO3, UPK3BL1, VCAM1, VSTM2A, WNT7A, ZFP36L2, ZFPM2, ZNF702P
